GSE195568 2 V 0 PALBOCICLIB HUMAN
Homo sapiens, Enrichr library RummaGEO DrugPerturbations 2025

Study: GSE195568
Set type: genes differentially expressed after treatment with a drug or compound
Resource: https://rummageo.com/

Up-regulated or higher (1140):
ABCA12, ABCB1, ABCC1, ABCC2, ABCC3, ABCC4, ABHD14B, ABLIM1, ABRACL, ABTB2, ABTB3, ACAA1, ACO2, ACP5, ACSL1, ACSL4, ACTR3C, ACTR8, ACVR1, ACY1, ADAM10, ADAM15, ADAMTS13, ADAMTS9, ADCY5,
ADGRE5, ADGRG1, ADM2, ADORA1, ADPRHL1, ADRA1B, ADRA2C, AFF1, AFF2, AFF3, AGPAT4, AGRN, AGXT2, AHNAK, AHNAK2, AIFM1, AIG1, AK4, AK5, AK8, AKAP12, AKR1A1, AKR1B10, AKR1C1, AKR1C2,
AKR1C3, ALCAM, ALDH18A1, ALDH1A1, ALG2, ALOX5, AMBP, AMIGO2, AMPD2, AMPD3, AMY2B, ANAPC1, ANK2, ANKRD10, ANKRD13B, ANKRD2, ANKRD33B, ANKS6, ANTXR2, ANXA4, AP2B1, APBA1, APOL1, APOL2, APP,
AREG, ARFGEF3, ARHGAP27, ARHGAP29, ARHGAP4, ARHGEF10L, ARHGEF28, ARHGEF6, ARL4C, ARL6IP5, ARMC9, ARNT2, ARRDC3, ARRDC4, ARSD, ARSG, ARSL, ARX, ASAH1, ASB9, ASPHD1, ASPNAT, ASS1, ASTN1, ASTN2,
ATF4, ATIC, ATP10D, ATP11A, ATP1B1, ATP2B4, ATP6V0E1, ATP8A2, ATRNL1, AVPR2, B3GALT5, B3GAT1, BABAM2, BACE2, BAIAP2, BAIAP2L2, BCAN, BCAP31, BCL11B, BCO1, BECN1, BEND4, BICC1, BICD1, BICDL1,
BID, BIN1, BIRC3, BIRC6, BIVM, BLTP2, BMP6, BNIP3, BRINP1, BTBD9, BTC, BTG1, C1QL3, C1RL, C3, C8orf48, CA12, CA2, CACNA2D3, CACNB4, CADM1, CADPS2, CAMKK1, CAPN2, CARD10,
CARD11, CARD19, CARD9, CARMIL1, CASP8, CAV1, CAV2, CCDC198, CCDC91, CCDC93, CCN3, CCND1, CCND2, CCNJL, CD24, CD2AP, CD44, CD70, CD74, CDC42EP1, CDH17, CDH6, CDYL2, CEACAM19, CELF2,
CELSR1, CEND1, CFAP206, CFAP20DC, CFAP299, CFLAR, CHCHD10, CHEK2, CHL1, CHMP4C, CHST11, CHST13, CHST15, CHSY3, CIAO1, CLDN1, CLDN16, CLDN4, CLIC1, CLN8, CLUH, CLYBL, CMAS, CMIP, CMTM3,
CNDP2, CNOT11, CNTN6, COBL, COBLL1, COL18A1, COL22A1, COL27A1, COL4A3, COL7A1, COPA, COX15, COXFA4L2, CP, CPEB2, CRACDL, CRB2, CRB3, CREB5, CRMP1, CRTAC1, CRYAB, CRYBG3, CRYL1, CRYM,
CRYZ, CSRNP3, CSTB, CTSD, CTTNBP2, CUL7, CUTC, CX3CL1, CXCL1, CXCL8, CXXC1, CXXC5, CYB5D2, CYBA, CYFIP1, CYFIP2, CYP27A1, CYP2J2, CYP3A5, CYP4F11, CYP4V2, CYRIA, CYS1, CYTH4, DAB2IP,
DACH1, DAPK1, DCAF12L1, DCAF12L2, DCBLD2, DCDC2, DCLK1, DECR1, DENND1C, DESI2, DHRS7, DHX32, DIAPH2, DIRAS2, DNAAF3, DNAAF5, DNAH10, DNAH5, DNAI4, DNAJC10, DNAJC22, DNAJC25, DNM2, DNTT, DOC2B,
DOCK3, DOCK4, DOK5, DOK7, DPP4, DPP7, DRAM1, DSC3, DSCAML1, DUSP6, ECHDC3, ECPAS, EDA2R, EEF1AKMT1, EEIG1, EFCAB13, EFHB, EFNA5, EGFL7, EGFR, EIF3B, EIF3C, EIF3D, ELF3, ELFN1,
ELFN2, ELOVL7, EMX1, EMX2, EN2, ENPEP, ENPP5, ENTREP1, ENTREP2, EOGT, EPB41L3, EPB41L4A, EPS8L2, ERAP1, ERBB4, ERCC5, ERGIC2, ETNK1, EVA1A, EVC, EVPL, F8A2, F8A3, FA2H, FAAH2,
FABP5, FABP6, FAHD1, FAM107B, FAM110B, FAM110C, FAM135A, FAM149A, FAM162A, FAM167A, FAM171A1, FAM171B, FAM246C, FARP1, FASTKD1, FAT1, FBXL17, FBXL20, FEZF1, FGD4, FGF12, FGF5, FGFR4, FIBCD1, FLG,
FMNL2, FNIP2, FOSL2, FOXA2, FOXK1, FOXL2, FREM2, FRK, FRMD3, FRMD4B, FRYL, FSCN1, FTCDNL1, FUT9, FXYD2, FXYD6-FXYD2, G6PC3, GABRB3, GAK, GAL3ST1, GALNT12, GALNT14, GALNT15, GALNT18, GALNT9,
GALP, GBE1, GCA, GCC2, GCLM, GCNT3, GDF15, GET4, GGACT, GGT1, GIGYF2, GIT1, GJB2, GLB1L2, GLDC, GLIS3, GLS2, GLUL, GMCL1, GNAT2, GOLGA7B, GOLT1A, GOSR2, GPAT3, GPC4,
GPR108, GPR173, GPR63, GPRC5B, GPRC5C, GPX1, GPX3, GRB10, GRB14, GRB7, GRIA3, GRID1, GRPEL1, GUCA1C, GUCY1B1, GYPC, HABP2, HAS3, HAVCR1, HDAC9, HEATR1, HEBP1, HECW2, HEXIM1, HGD,
HHAT, HIPK2, HKDC1, HLF, HMOX1, HNF1B, HNF4G, HOGA1, HOOK1, HOXB9, HOXD4, HOXD8, HPCAL1, HPGD, HRK, HRNR, HS3ST1, HS6ST2, HSD17B12, HSD3B7, HSPA12A, HSPB8, IBTK, ICA1, ID2,
IDH3G, IDNK, IDS, IDUA, IER5L, IFITM10, IGF2BP3, IGFBP7, IGFN1, IGSF1, IL32, ILDR2, IMMP2L, IMPA2, IQCE, IRAK1, IRF2BP2, IRF5, ISCA1, ITGA2, ITGA3, ITGA6, ITGAM, ITGAV, ITGB3,
ITGB5, ITGB6, ITGB8, ITIH5, ITM2B, ITPR3, IVNS1ABP, JAK1, JCAD, JUP, KAZN, KBTBD11, KCNIP3, KCNJ11, KCNJ15, KCNJ16, KCNK1, KCNMA1, KCNQ3, KCNT2, KCP, KIAA0408, KIAA0930, KIAA1671, KICS2,
KIF12, KIF21A, KIF27, KIRREL1, KLF13, KLHDC7A, KLHL14, KLHL36, KLHL42, KMO, KRT19, L1CAM, L3MBTL3, LAD1, LAMP2, LAMTOR5, LARGE1, LDHB, LEPROT, LETM1, LFNG, LGALS3, LIAT1, LIF, LIMK1,
LIN7A, LMBRD1, LNPEP, LOC102724428, LOC102724652, LOC112694756, LONRF2, LONRF3, LRATD1, LRBA, LRP1B, LRPPRC, LRRC34, LRRC41, LRRC4B, LRRC61, LRRCC1, LRRFIP1, LRRFIP2, LRRK2, LRRN1, LRRN4, LRRTM2, LSR, LTA4H,
MACF1, MACIR, MACROD2, MAEA, MAF, MAL2, MALL, MAN1A1, MAN2A1, MAP1B, MAP3K14, MAP3K15, MAP3K21, MAP7, MAPKAPK3, MAPT, MARK1, MARS2, MBD5, MBNL3, MCCC2, MCF2L, MCTP1, MDFIC, METTL8,
MGAM2, MGAT4A, MGLL, MINDY2, MINDY4, MIOX, MIPEP, MITF, MIURF, MLLT3, MLLT6, MMAA, MMP7, MNMIP1, MOCOS, MORC4, MRC2, MRPL10, MRPS35, MRRF, MRS2, MSANTD3, MSR1, MT1F, MTARC2,
MTCL3, MTMR9, MTSS1, MUC20, MVP, MYC, MYCN, MYEF2, MYEOV, MYL5, MYO10, MYO1E, MYO5B, MYO5C, MYOF, MYOM3, MYRIP, N4BP3, NAA35, NALF2, NBEAL1, NBEAL2, NBR1, NCAM1, NCOA4,
NCS1, NEBL, NEK6, NELL2, NEURL3, NEXMIF, NF2, NFKB2, NFKBIE, NFKBIZ, NHERF1, NHERF4, NHLRC3, NHS, NHSL1, NHSL3, NIBAN1, NIBAN2, NKX2-5, NKX2-8, NKX6-1, NLGN1, NLGN4X, NLGN4Y, NLN,
NMRK1, NPAS2, NPBWR1, NPEPL1, NPEPPS, NRCAM, NRG1, NRIP1, NRSN1, NSG1, NTNG2, NUAK2, NUDT12, NUFIP2, NUP62CL, NXNL2, NXPH4, NYX, OBSCN, OCIAD1, OCIAD2, OGDHL, OGFRL1, ONECUT2, OPTN,
ORC4, OSBPL10, OSBPL6, PABPC4, PACSIN2, PALS2, PAPPA2, PAQR8, PARD3, PARD6B, PARP3, PARP4, PARP8, PARVB, PATJ, PAX2, PAX8, PCDH10, PCDH20, PCNX2, PCSK5, PDCD11, PDE3B, PDE9A, PDGFB,
PDPK1, PDXK, PDZD8, PDZK1, PDZK1IP1, PERP, PES1, PEX6, PFKFB3, PGBD5, PGPEP1, PGR, PHC2, PHKA1, PHLDA1, PHLDA3, PICK1, PIGG, PIK3AP1, PIK3R1, PIP4K2A, PISD, PITRM1, PKIA, PKIB,
PKP3, PLA1A, PLA2G4C, PLAGL1, PLCB1, PLEKHA6, PLIN2, PLK2, PLK5, PLXDC2, PLXNA4, PLXNB2, PLXNB3, PML, PMS2, PNMA2, PNPO, PODXL2, POLR1B, POU3F3, PPAN-P2RY11, PPARGC1A, PPFIBP1, PPP1R14C, PPP1R1A,
PPP1R3B, PPP1R9A, PPP2R2C, PRAME, PRDM4, PREX2, PRICKLE3, PRKAA2, PRKAG2, PRKAR1A, PRKAR1B, PRKAR2B, PROS1, PROX1, PRR5, PRRG4, PRTG, PSD4, PTGR1, PTH2R, PTPN13, PTPN3, PTPN6, PTPRD, PTPRJ,
PXDN, QPRT, QRFPR, RAB11FIP5, RAB34, RAB36, RAB38, RAB40B, RAB6D, RAD50, RANBP2, RAP1GAP, RAPGEF3, RARRES2, RASEF, RASGEF1A, RASSF6, RBM47, RBPMS, RCAN2, RCOR2, REEP5, RELB, RELN, RETREG1,
RFFL, RGL3, RGS14, RGS17, RHOF, RNASET2, RNF128, RNF149, RNF182, RNF44, ROBO1, RORA, RORC, RPH3AL, RPL3, RPS6KA6, RRAGD, RTKN, RTL6, RTL8B, RTN4, RUNDC1, RUNDC3A, RUSC2, RXRA,
S100A1, S100A6, SALL1, SAMD11, SATB1, SATB2, SCEL, SDK1, SDK2, SDSL, SEC14L2, SEC14L6, SEMA3A, SEMA3C, SEMA3E, SEMA4B, SEMA4D, SEMA6A, SEPTIN9, SERPINA3, SERPINA6, SERPINE2, SERPINF2, SESN3, SESTD1,
SFTPA2, SFXN4, SGK3, SGPP2, SH2B3, SH3BGRL, SH3BP2, SH3GL2, SH3PXD2B, SH3RF3, SH3TC1, SH3TC2, SHANK2, SHH, SHISA6, SHISA9, SHOX2, SHTN1, SIPA1L3, SIRPA, SIRT5, SLAIN1, SLC12A7, SLC15A4, SLC16A14,
SLC16A4, SLC16A6, SLC16A9, SLC17A1, SLC17A3, SLC18B1, SLC22A15, SLC24A1, SLC25A10, SLC25A30, SLC25A39, SLC26A1, SLC27A2, SLC2A1, SLC2A11, SLC34A1, SLC35B3, SLC35F2, SLC35F5, SLC38A1, SLC39A11, SLC3A1, SLC41A2, SLC44A3, SLC44A5,
SLC48A1, SLC49A3, SLC4A4, SLC60A2, SLC6A6, SLC6A8, SLC75A1, SLC7A5, SLC9A2, SLCO1B3, SLCO4A1, SLFN13, SLFN5, SLITRK2, SLITRK5, SLTM, SMAD3, SMARCE1, SMIM10L2B, SMN2, SMPDL3A, SMTN, SMTNL2, SNCA, SNX10,
SNX29, SOD2, SOD3, SORCS1, SOX1, SOX11, SOX4, SOX9, SPATS2L, SPMAP2, SPMIP1, SPNS1, SPNS2, SPNS3, SPRING1, SPRY2, SPRY4, SPTBN1, SPTBN2, SQOR, SQSTM1, SRGAP1, SRPX, SSH2, SSR4,
SST, ST3GAL1, ST6GAL1, ST6GAL2, STAT1, STAT6, STEAP3, STK26, STK40, STX1A, SUCLG2, SULT1C4, SUMF1, SUSD4, SVIL, SYCE1L, SYCE3, SYK, SYNDIG1, SYNE1, SYNGR2, SYNJ2, SYTL2, SYTL3, TACR1,
TAFA5, TARS3, TBC1D14, TBC1D22A, TBC1D3D, TBC1D3G, TBL1Y, TBX15, TBXAS1, TCIRG1, TDRP, TENM1, TENM4, TES, TESC, TEX264, TFCP2L1, TFEC, TGFA, TGFBR2, THSD4, THSD7A, THY1, TIMD4, TINAG,
TLL2, TLR3, TM4SF18, TM7SF3, TMC6, TMCC1, TMCC3, TMEM127, TMEM129, TMEM132A, TMEM139, TMEM178B, TMEM185B, TMEM187, TMEM200A, TMEM200C, TMEM250, TMEM47, TMEM63B, TMEM74B, TMEM87B, TMLHE, TMSB4Y, TMT1B, TNF,
TNFAIP2, TNFRSF10A, TNFRSF14, TNFRSF6B, TNIP1, TNNI1, TNS1, TOB2, TOR4A, TOX3, TP53BP2, TPBG, TRABD2B, TRIB3, TRIM2, TRIM38, TRIM4, TRIM47, TRIM73, TRNP1, TSPAN12, TSPAN14, TSPO, TTC39A, TTLL12,
TTLL6, TUBB3, TUT7, TWF2, TXNIP, TXNRD1, UBC, UBD, UGCG, UGT1A1, UGT1A10, UGT1A3, UGT1A4, UGT1A5, UGT1A6, UGT1A7, UGT1A8, UGT1A9, UGT2A3, UGT2B17, UGT2B7, UGT8, UNC13C, UNC5A, UNC79,
UPK1B, USH1C, USP3, USP36, USP54, UST, UTP25, UVSSA, UXS1, VARS1, VAT1, VAV2, VAV3, VCAN, VDAC2, VEGFA, VEPH1, VPS13C, VSIG1, VSTM4, VWDE, WASHC4, WDFY3, WDR12, WDR43,
WDR55, WIPF3, WIPI1, WNT10A, WSCD1, WT1, WWC1, WWTR1, XPNPEP3, YPEL2, ZBED2, ZBTB20, ZBTB47, ZBTB7B, ZC3HAV1L, ZDBF2, ZDHHC1, ZDHHC23, ZDHHC9, ZFC3H1, ZFP36L1, ZFYVE27, ZMAT3, ZMIZ1, ZNF121,
ZNF165, ZNF280C, ZNF486, ZNF516, ZNF521, ZNF608, ZNF626, ZNF717, ZNF718, ZNF736, ZNF778, ZNF844, ZNF93, ZRANB3, ZSCAN20

Down-regulated or lower (1245):
EHD2 ACBD7 TMEM160 NFASC SIVA1 SPOCK1 LAMA4 NAPRT NEK7 KIF14 IFITM2 ATP6V1B1 OLFML1 ARHGAP23 CAVIN1 PAOX BST2 FMNL3 TMEM215 RBBP8 CAND2 KCTD12 SNTA1 SFMBT1 ZNF22
ARHGDIG SAC3D1 CHST8 SKA1 PKIG TOP2A WDTC1 H1-0 AFAP1L2 RBM24 PCDHGA11 COCH METTL4 AURKB WDHD1 H2AC20 MIMS2 ZYG11A UBE2S EXO1 POSTN RIMS2 UNC5C ARHGAP33 KIF5A
TMBIM1 ZNF404 SPAG4 IFNLR1 MARCOL TBX18 DNM3 TLE2 NEMP1 KIF15 SH2D3C SLC1A3 PARP2 OLR1 SLC38A2 RBMY1D GJD2 GPR176 CENPE PCDH7 PRR16 FLRT2 CARMIL3 H1-1 CPT1C
TOX2 PPP1R13L VIPR2 SEPTIN4 SVEP1 FBN2 PLAGL2 APOC1 ADAMTS15 NRGN OTULINL ARHGEF17 BCAT1 GLRB DDX60 DOCK11 MPP2 UPB1 NPTX2 GABBR2 PPM1E ZBTB42 MYH14 FBXO2 RASA4B
PHF10 NBPF11 FOXM1 PLK1 COPZ2 FANCA HMMR PAQR7 HOXD10 ZFX THEMIS2 E2F1 MCC CCHCR1 ASAP3 IFITM3 VTN FBLN2 ADGRB2 LRRK1 H2BC3 ZNF667 SLC15A3 SPIDR ACOT8
ARL4D TET1 ESPL1 MGP CREB3L2 SUMO2 JPH2 RIC1 FNDC10 ABHD8 RBL1 GNE FGF1 DOT1L INCENP SELENON GNAS CLTCL1 CCDC3 MAD2L1 TRIM58 ITLN1 RNASEH2C H1-10 GCHFR
HEG1 TIAM1 MND1 KSR1 SHF ASIC1 LINC02798 TMEM106C LSM14B CSGALNACT1 SLC9A5 MXD3 WNK2 IFIT1 HAPLN3 PYGL TNFRSF1B AJUBA STARD10 H2AC4 ZNF331 HCFC2 PHYKPL NEK2 CDC45
PDCD1LG2 IFIT2 PFDN4 FLT1 HOXC11 GPRIN1 CD1D ADA BTBD3 BRF1 PROC C6orf132 ADGRA2 LPL ZNF677 GGT7 TINCR GSTM1 DLGAP5 ZBTB46 CDKN2A PABPC4L ANXA8L1 DENND2A ZNF470
KNSTRN DIO2 RAD51AP1 ACYP1 TMEM151A UBALD2 OLFM1 DEF6 SP6 SGO1 VRK1 SPAG5 ZSCAN29 LRFN1 CHRDL2 MELK CBX2 NFIB SCPEP1 CCDC106 ISG15 PKMYT1 SAV1 ATAD2 MAN1C1
UBR4 DNAJA4 EFHD1 ZSWIM6 SMIM29 PIEZO2 ENPP2 CDK14 NCAPH FBLIM1 ARHGAP10 BARX1 EPSTI1 ZNF471 TRPC4 LIMS2 VAX2 AXIN2 PHLPP1 CTSH KCTD14 HOXC6 DDAH1 REEP1 POLD1
NDE1 INPP5J PRIMA1 LKAAEAR1 DCXR TMEM26 DNPEP HHEX SLC43A3 KDR CBR3 SAXO6 TYMS ARHGAP28 CDC25C MCM10 PRDX2 H3C13 GEMIN2 DSCC1 CBLN1 UHRF1 GAD1 HSPBAP1 KIF11
TLX1 LHFPL3 ZNF518B PDGFRB SLC24A3 SNCB CABLES2 HOXA7 SLC31A2 A1BG PCNA NFIX C1R IFITM1 PCNT ZNF853 LLGL1 CEP57L1 ADAMTSL4 EXOSC9 CFL2 PRR29 RFLNB TACC2 TGFB2
KLHL26 ZNF185 NYAP1 IGF2BP1 CDC25A EDN1 POPDC1 MCAM ZNF614 CYP27C1 HSPA1A ZNF551 CDK2 H2AX CMBL REC8 SLC40A1 NCOA3 SLC39A4 ICAM5 GSTM4 DLC1 RIOX1 ARID5B HOXA4
CKAP2L SRGN DZIP1 TWIST1 CNPY4 POLD3 PSRC1 CXCL16 COL3A1 CHAD GASK1B GRK6 ENC1 HSPA2 TCFL5 MCUB TP53I11 TGFB1I1 SMOC1 PDLIM4 FBXL7 DLK2 SOX18 PRR11 SMAD2
IFFO2 APOLD1 MMP23B FAM161A IRF6 IRS1 VGLL3 LIFR TFAP2C H2AC12 PRRT4 PCBP3 CEP128 TSHZ1 WWC2 PPP4R4 TPBGL PPP1R14A SNRPB HOXD11 TOP3A TCF15 HEXA GSTT2B CDKN1B
RUNX3 ZNF512B OASL CTNNBIP1 CCS RTKN2 EBF1 TIGD2 NPRL2 PTTG1 DNAAF3 DISP2 JPH3 HAND2 NEIL3 SAMHD1 TPX2 KLHDC3 PGAP1 HOXB2 ADAMTS5 ZNF433 H2AC21 ZNF773 LTBP3
COL1A1 HFE CSPG4 TIMELESS CENPA LAG3 ZNF285 SIPA1 STARD5 CDCA3 DHDDS B4GALT6 MDK ARSI ALDH1L1 KIAA0586 RSPO4 EFNB3 ADORA2A PAPSS2 SIX1 GREB1L MAGEH1 CTSF CCDC77
PARP12 ZFP69 TTLL10 GLIPR1 TIGD3 THBS2 HES4 TXNDC16 JAM3 PHF19 JAG1 GJA1 SLC12A4 EMC9 POLE2 CPNE1 PIWIL2 SYT12 KLF14 SLC30A3 COPS3 ADAMTS10 SLC13A3 ELAVL2 CDC25B
H3-7 KLF9 ARAP3 FZD9 H2AC14 HAUS1 FAM43A NGDN PM20D1 MEIS3 RHOBTB3 PRXL2A ECHDC2 H2BC18 VSIG8 NPDC1 TMC3 CCP110 TNS2 LRRC36 TMEM216 EPHB3 HJURP FAM111A GBP1
HOXB3 HOXA10 MAD2L2 ANKH CLASP1 C20orf204 PCDH10 STON1 CTSV GLMP CCNA2 KCNB1 PDE1C DCBLD1 DNMT3B AK1 PRPSAP2 ZNF219 EFEMP1 LRRC7 LMTK3 IFT52 SLC1A7 JDP2 TPM2
TK1 KCNC3 UHRF2 FOXC2 ANXA3 WDR76 SEMA5A MFSD1 ASPM ATG2B CNN2 OSR2 POGLUT3 MTBP CDKN3 FERMT2 SH3PXD2A CNRIP1 SFRP1 NNMT C21orf58 UXT ZNF785 SPEM1 SIX2
CCNB2 GTF2A1 GNB3 PLK4 C5orf63 GPR17 E2F7 SCFD1 SNX21 PCSK1 PPP3CA SYCP2 DNAJC15 ZNF879 KMT5C H2BC13 BRINP3 FAM50B IGFLR1 MAOA H2AJ NPIPA5 GABRE PBK H2AZ1
INAFM2 SUSD1 NCAPD2 TMEM97 SULT4A1 KCNG1 RHEBL1 STARD6 CTNNB1 GPR27 RAB15 STX11 CCDC80 CREB3L1 SEMA6C TMEM121 FHOD1 GABRQ DEPDC7 SECTM1 MEIS1 CYP1B1 COL5A2 DKK1 NGF
ABLIM3 OR10AD1 UBE2T ALX4 RORA CD37 SYDE2 BDNF SYT3 RANGRF ASF1B PTPN21 CDK1 PSMB8 ARHGEF39 RARB IFIT5 PXMP4 NBPF3 NOTCH2NLR VWA1 ST6GALNAC5 FSD1 STPG1 HTATIP2
FLNC COL12A1 GPNMB EMILIN2 GLP2R INHBA PSTPIP2 MLXIPL USP2 DLL3 GINS2 FCGRT MAP3K6 E2F8 IFI30 ZNF530 PXYLP1 RALY CCN2 TMEM52 FIGNL1 ZNF354A CCNE2 H1-5 FUZ
RRM2 LARGE2 NR4A1 TUSC1 HOXA5 H2BC9 H2BC17 CENPU HP1BP3 ZNF334 ARHGEF25 PXMP2 CCDC68 MAMSTR ITGA11 NEDD8 CFAP300 SPACA6 CNTFR PLCG1 CENPM KPTN ANKRD30A SELENOM PACSIN3
SLC7A6 ZNF311 C18orf54 ATF7IP2 CDH11 ADGRF5 CDKN2B KLHL4 EFEMP2 ZNF732 TTI1 LMO7 CENPI TGIF2 CNIH2 TEAD4 LPP RTTN DTX3 AASS PNMA8A ZNF549 DUSP9 B3GALT2 YPEL3
STOX1 SACK1D RSAD2 C1orf198 MMAB TACC1 FKBP1B SLC6A11 ITLN2 CEP85 EBF4 CENPT NUF2 ADAMTS12 IL7R KIF21B BIRC5 ANKRD63 TEAD3 NAGPA ZNF354C ARHGAP19 CD9 PGBD1 VASH1
ATPAF2 IRF8 WDR62 FAT3 NMU MGARP EDIL3 LRR1 TM7SF2 POLA2 HENMT1 LRRC26 FANCE MYLK2 PCDH18 NFIA CALD1 PDZD2 ADGRG6 HMGN2 NXPH2 TMEM25 EPPK1 MARCKS WNT5A
CNN1 INA KIRREL2 MESP1 PLPPR2 RCAN1 ENOX1 PKP2 ZIK1 LZTS1 H2AC11 ARHGAP32 DENND2B LY6E RAMP2 AGFG2 CDH24 PCED1A PALS1 ANK1 KNL1 CKB IFI6 GSTM3 DGKE
PPP1R13B SP5 PLTP UBE2C BEX2 NPAS3 KHDC1 MYL7 SALL2 MATN3 RASA4 CCDC136 CLEC11A MBOAT1 SLC25A35 FSTL3 H1-2 GADD45B BTBD6 ZFTRAF1 NRM ZNF229 PIDD1 PDE3A ZNF850
RAD21 ATP8B2 LDLRAP1 GRAMD1C ZNF221 GPR137C MYD88 MED14 EHBP1L1 GNG4 FBXO5 GALNT17 CLDN23 LRRC75A PPP2R3C DCTN3 DNMBP CD200 PDE5A BDKRB2 TAGLN INPP4B ACTA2 SPSB4 YPEL4
CLDN11 SRSF10 ABCA7 PRCP ACSF2 ISL1 EMP2 UBE2L6 PIGL SH2D4A TRAM2 IGSF9B CRYBG1 EEIG2 PLPPR3 ZNF488 ARHGEF19 RPRD1B TGM1 SULT1E1 MKI67 PKDCC THOC1 P4HA3 ARMCX1
P3H2 PTGER4 TENT5B F2R CCNF AMIGO1 GAMT KIF20A ELOVL2 PIK3R5 DEPDC1 IGSF10 LIN52 MX1 CDKN2C GALC HNMT SNAPC1 OLFML2A NUSAP1 DNAJB5 HELZ2 FAM110A LUM HOXA9
IFI16 CPA4 CABCOCO1 KCTD11 KIF23 CYBRD1 AURKA FKBP5 HMCN1 RARG MICB EZH2 SPTB PREX1 PDRG1 ORC6 ADORA2B KIAA1549L NYNRIN MYL6B H2AZ2 IFI27 IFFO1 GAS7 FKBP14
OR51E1 PCDHGB5 ZNF470-DT SLC43A1 ESCO2 TCF19 HBEGF PDLIM7 HOXC13 ZIM2 OXCT1 MYOCD PDE7A LPIN2 MISO1 CFAP46 FNDC4 HSPB1 IQGAP3 FOXN3 KRABD3 PDLIM2 CLIC3 TRIM7 SLC2A10
LRIG1 PALM SEMA6B MACROH2A2 LRP12 TCEA3 EVC2 SCML1 H2BC12 ZNF747 NCAM2 SYNPO2 INPP5A GNG11 COL5A1 SEC23A EDN3 NETO1 RAD54L PEMT PDLIM5 LOXL3 DGKA FBXL16 TRPV2
CD40 COL5A3 MSRB3 MEGF6 TMPO CENPV HR ZNF10 MNAT1 RASL11A BRME1 PLA2G4B TBX20 S1PR5 NDN SNAI1 DAAM2 ARHGEF26 NATD1 GATA3 GCH1 IGFBP5 FANCI AUNIP PCOLCE
C1QL1 IGFBP4 PTPRQ BMP5 CPE CENPW NOTCH3 SERPINB9 KIF18B NRIP3 NID2 PLEK2 PPFIA3 RASIP1 COL4A6 C1QL2 AGTR1 AHI1 ZCCHC3 ZWINT RBP4 MOGAT3 CPB1 ACTG2 KCNJ12
FBXO43 MMP12 SACK1G NLGN2 CPVL GID4 DSTN CDC42EP2 ADCYAP1 UBB RPL39L C3orf52 ROMO1 EVI5L KRABD1 H2AC19 SPC25 LDLRAD4 TMEM179 SPC24 CTIF OIP5 BAIAP3 ARHGAP44 ZNF256
GATA2 COX6B2 MED12L TBX1 ERCC2 PIF1 HOXC4 RTEL1 MEST STXBP5 KRT18 SGK1 CNTRL ARHGAP42 ZNF829 PIANP CRISPLD2 HYI GLIPR2 GRHL1 PIMREG FRMD6 NBPF26 ADRA1D B9D1
SEMA3D ARHGAP21 IFIT3 RBMS3 TMC4 SMPD3 AAR2 BOLA1 FSTL1 LHX9 H2BC26 FBLN1 PLOD2 GRIK5 GIPC3 SIDT2 STING1 CYP2S1 KRT17 ACTC1 C4A TMEM145 KIFC1 ZNF704 G2E3
P2RX5 NEURL1B CACNA2D2 DNASE2 YPEL1 NAALADL2 SMC4 SLC22A17 RNF24 E2F2 IQGAP2 KIF2C HOXC12 ICAM1 LURAP1 COL9A3 H2BC14 RPP25 NDC80 KRT8 SHMT1 TROAP GDPD5 DYSF NACAD
TEDC1 H2BC4 NPPB ADARB1 MYL6 H2AC7 DMD SHCBP1 FILIP1L IFI44 ZNF287 ZFP28 MYL9 H2AC25 LIMA1 BRIP1 TRIM3 PLEKHG5 TP73 SULF1 RCAN2 FANCD2 MACROD1 C19orf81 TEK
LAMC3 TRAF5 MMP19 SH3BP1 KRT7 SV2A KRT81 ETNK2 OPRL1 TRIM59 APOBEC3B NREP FRAT1 SCRN1 MCM8 TICRR DPYSL4 PGF PDE8B TUFT1 ASXL1 VPS35L WNT2 TWIST2 DACT1
DPF1 IQCJ-SCHIP1 HERC5 KLHDC8B HOXC8 TEAD2 MTCL2 FLT4 PRTFDC1 DIRAS1 MESP2 DSE H2BC11 RNF157 SARM1 HACE1 RECQL4 PDE7B SIRAL2 H3C7 ZFP92 EVL PTPRU PRIM1 NDUFA2
NPAS4 NLRP1 KIF4A ZNF772 L2HGDH TBC1D31 TOM1L2 UBXN11 LMCD1 XRCC3 ZNF502 TCEA2 SYNE3 CDCA5 MAP1LC3A NCAPG GRAPL MARK3 GINS1 HASPIN FANCG RFTN1 DSN1 KREMEN1 KLC3
CRISPLD1 SPECC1 RFX2 H4C15 PCLAF SAMD10 FLII BMP1 MFAP2 FOXO3B ENKD1 HMGB2 GLI3 ELL2 TLE4 CACNG8 TBXA2R ZGPAT HAUS5 FUT8 GMNN ARRB2 DRG2 GTSE1 PDE4B
SCARB1 IFT74 LYPD6B GMFB P3H3 KIF18A HDIP1 C17orf113 AKT1 KCND3 ANKRD13A RPS6KL1 KBTBD7 KNTC1 CCBE1 PMAIP1 POPDC3 GDF6 STMN1 FYN ADCY9 ANTXR1 SEPTIN3 TEDC2 MYBL2
TLL1 FMN2 PDPN H1-3 MFAP4 IL11 BMP4 ZNF135 ARHGAP45 PBX1 GSTP1 SYT7 SIM2 HDAC5 NT5DC2 CALB2 CARD16 C5orf46 ACTR5 ANLN
